Nisoldipine-1125 mg/kg in Water-Rat-Liver-0.25d
Rattus norvegicus, Enrichr library DrugMatrix

Set type: genes differentially expressed in rat or human cells and tissues after a compound
Resource: https://ntp.niehs.nih.gov/drugmatrix/

Up-regulated or higher (358):
A2m, Acaa2, Acox2, Acta2, Adi1, Adora3, Adsl, Afg3l2, Auh, Agt, Ahcy, Ak3, Akap4, Akr1c14, Akr1d1, Alcam, Aldh3a2, Aldh6a1, Ankrd13c, Anp32e, Apcs, Apoa2, Arf4, Arg1, Arl2bp,
Arl8b, As3mt, Asgr1, Tat, Atp2b1, Atp5f1c, Atp5mc1, Atp5mf, Atp5pb, Atp6ap2, Atp6v1f, Bckdhb, Bkgd, Bmp1, Bri3, Btbd1, Bzw1, C1qa, C1qbp, C2, C4bpa, C4bpb, C5l1, Ca3, Calm2,
Canx, Cbs, Ccl6, Cd1d1, Cd63, Cdc42, Cdc50a, Cdo1, Cela1, Cept1, Cfi, Cfl1, Chchd3, Chpt1, Cks1b, Clta, Cltc, Cmpk1, Cnot10, Col4a1, Commd8, Cox5a, Cp, Cpt1a, Cpt2,
Cr1l, Ctsl, Cxcl1, Cxxc5, Cyb5a, Cycs, Cyp1a2, Cyp2c11, Cyp2c22, Cyp2e1, Cyp3a23-3a1, Cyp7a1, Decr1, Dennd5a, Dhdds, Diaph1, Dnaja2, Dnajb9, Dnajc9, Dpys, Dstn, Dusp3, Dusp7, Dynll2, Ebpl,
Ece1, Echs1, Eif5b-ps1, Esd, Etf1, Ethe1, Fabp1, Fah, Farsb, Fh, Fmo3, Fmo5, Fndc3a, Fyttd1, Gabarap, Gadd45a, Galnt2, Gamt, Gda, Gdi2, Gk, Glod5, Glul, Grpel1, Gstm1,
Gys2, Havcr1, Hdip1, Herpud1, HIAT1, Hibadh, Hmga2, Hmgn1, Hnrnpf, Hnrnpk, Hprt1, Hsbp1, Hsd17b2, Hsd17b6, Hspe1, Icam1, Ifrd1, Il1rap, Il6r, Itgb1, Itih3, Itih4, Itpa, Ivns1abp, Jtb,
Kdelr2, Klf9, Kynu, Lamp2, Laptm4b, Lcat, Ldhal1, Lman1, LOC103690178, LOC679725, Lrpprc, Lsm5, Lypla2, Lyplal1, Magt1, Manf, Marchf6, Mbl1, Mcl1, Mdh2, Micos10, Mlycd, Mmp2, Mpnd, Mrpl43,
Mrps16, Mrps30, Mrps35, Mst1, Mtch2, Mtss1, Myadm, Myh9, Myo1b, Ndfip1, Ndufa5, Ndufb11, Ndufb5, Ninj1, Nipsnap3a, Nlrp6, Nme2, Nme3, Npm1, Nqo1, Nrbp2, Nudt4, Oas1k, Omd, P4hb,
Pabir1, Pacc1, Paics, Pcbp1, Pck1, Pdia4, Pdk2, Pdlim1, Pecr, Perp, Pgam1, Pgcka1, Pgk1, Phb2, Plau, Plpbp, Plrg1, Pnpla2, Pold4, Pole4, Pon2, Popdc2, Ppcs, Ppif, Ppp2ca,
Ppp2cb, Ppp2r1b, Prdx1, Prkar2a, Psma1, Psma2, Psma6, Psmc1, Psmc5, Psme2, Ptgr1, Ptpn11, Pttg1ip, Pxmp2, Pxmp4, Rab29, Rab5if, Rack1, Rad23b, Rapgef4, Rars2, Rbis, Rbp1, Rdh16, Retreg1,
RGD1564906, Rnasek, Rnf128, Rpl10, Rpl10a, Rpl12, Rpl18, Rpl6, Rpp14, Rps11, Rps19, Rps20, Rps3a, Rps6, Rps8, Rpsa, Rraga, Rrbp1, Rwdd4, Scn4a, Sdcbp, Sdf4, Sds, Sec11a, Sec11c,
Sec23b, Secisbp2l, Selenof, Selenow, Sephs2, Serbp1, Serpina3c, Serpina3n, Shmt2, Slc25a25, Slc25a3, Slc27a2, Slc37a4, Slc38a2, Slc3a2, Slc40a1, Slc4a4, Slco1a1, Smim14, Snrnp27, Snrpel1, Snw1, Sod1, Son, Sorbs1,
Spp2, Sqor, Srsf11, Ssna1, Ssr2, Stat3, Stradb, Stt3b, Sub1, Sult1a1, SULT1C1, Sypl1, Tacr1, Tagln, Tagln2, Taldo1, Tceal8, Tfrc, Thada, Timm10, Timm23, Tm4sf4, Tmbim6, Tmed2, Tmed7,
Tmed9, Tmem14c, Tmem38b, Tram1, Trappc13, Tsen34, Tspan12, Uba2, Ube2b, Ubl3, Ufsp2, Uqcrc2, Uqcrh, Urah, Urod, Usp14, Usp18, Vdac2, Vdac3, Vegfa, Vmp1, Vps51, Vtn, Wbp1l, Wbp2,
Ybx3, Yipf5, Ywhah, Zc3h15-ps3, Zfand6, Zfhx4, Zfp354a, Zfp598

Down-regulated or lower (242):
Asgr2, Nit1, Acadl, Aox1, Mcee, Gucy1b2, Bach1, Selenop, Naxd, Dhrs3, Mgst1, Pbld1, Nubp1, Alb, Tst, Tmem223, Anapc2, Atp6v1c1, Rnase4, Pemt, Adra2b, Alad, Tmem176a, Nsdhl, Ctdsp1,
C13h1orf115, Gsta2, Tcea3, Amacr, Rpl35a, Ces1e, Ccs, Ncln, Tmem150a, Dnase1l3, Lamtor1, Rab17, Churc1, Trappc6a, Uqcc2, Baat, Serpina3m, Fetub, Mtarc2, Isca2, Vkorc1, Rnls, Echdc2, Pmvk, Hexa,
G0s2, Txn1, Usp3, Psmb10, Ldha, Tsc22d1, Zfp36l1, St3gal6, Carhsp1, Hpn, Nr1h3, Stmp1, Ang, Tpsb2, Ppa1, Ran, Rps15, Eef1b2, Gc, Tm9sf2, Dnajc3, Abat, Sigmar1, Pts, Apoe,
Msmo1, Psmb3, Wfdc2, Apoc1, Cyp2a2, Serp1, Nipsnap1, Ehhadh, Cyp4f6, Ppp4r3a, Psme4, Acsl4, Acadm, Cpn1, Sparc, Retsat, Nrep, Pc, Dcxr, Sdf2l1, Abcc6, Srd5a1, Pnp, Slc19a2, Erp29,
Fth1, Bsg, Dhtkd1, Acly, Mag, Naxe, Hp, Cideb, Rarres2, Sult1e1, Map2k5, Khk, Cth, Psmb7, Grhpr, Stac3, Mgat4b, Tmem205, Slc22a18, Cmbl, Nptxr, Iah1, Lrp1, Fcna, Fcgrt,
Dgat2, Ppp1ca, Emc3, Gnmt, Ugt2b15, Hspa8, Adh1c, Psmb4, RGD1565157, Arap1, Srsf5, Rbbp7, Babam2, Ythdf3, Cisd3, Sc5d, Gcgr, Trap1, Nlgn2, Ndufb8, Cyp2c6, Cxcl12, Rida, Insig2, Ube2l6,
Psme1, Slc22a7, Swi5, Osgin1, Hnrnpm, Acadvl, Higd2a, Acp3, Masp2, Hadh, Prelid1, Macrod1, Furin, Selenbp1, Fads2, Ugp2, Rab11a, Gsta3, Mvk, Clpp, Ddc, Prodh2, Abcb11, Lamtor4, Prph,
Anapc11, Haao, Msrb1, Abhd14b, Cpb2, Slc10a1, Rpl39, Tubb4b, Hao2, Ppdpf, Lypla1, Hrg, Acss2, Cyp51, Slc25a30, Mrps5, Mrpl28, HSD3B, Tbca, Cox7a2l, Hal, C18h18orf32, Dhrs1, Sdc2, Fbxo9,
Amfr, Tmem256, Klkb1, Cavin3, Prkd3, Rexo2, Pdia5, Samm50, Psmd13, Slc66a2, Azgp1, Cox7b, Tmem53, Copz1, Serping1, Rpl32, Gnb1, Mvd, Sdhb, Mgmt, Ugdh, Npc2, Cd302, Tsku, Apoa5,
Pyroxd2, RGD1565889, Eif3h, Ppp1r3c, Cisd1, Pklr, Adtrp, Etfb, Apoa1, Fads1, Nit2, Comt, Abca8a, Slco2b1, Rps17, Slpi, Cope
